# Sst KO mouse GSE56520 sample 2422

Organism: Mus musculus
Source: Enrichr library Gene Perturbations from GEO
Set type: genes differentially expressed after knockdown, knockout, mutation or overexpression of the named gene
Resource: http://www.ncbi.nlm.nih.gov/geo/

Up-regulated or higher (409):
0610005C13Rik 1810019D21Rik 2210419D22Rik 2510039O18Rik 2900046L07Rik 3000002C10Rik 4833438C02Rik 9030619P08Rik 9130004J05Rik 9330161A08RIK Aaas Abcc4 Abcd1 Acot3 Actg2 Acy3 Afg2b AI842136 Akr1b7 Aldh1b1 Aldh4a1 Alg3 Ampd2 Angptl8 Anxa6
Ap2m1 Apoa4 Apol9b Arhgdia Arhgdib Arid1a Asb8 Ascc1 Ascl1 Asgr2 Atf5 Atf6b Atg9a Atp6v0b Bacc1 Bag3 Bag6 BC023105 BC029214 Bcl3 Bcor Brf2 Bsg Btd C1qc
C3ar1 Ca2 Cbs Ccl9 Ccnb2 Cd300lg Cd48 Cd68 Cd74 Cda Cdc34 Cdk18 Cebpa Ces2c Cfl1 Cfp Cga Cideb Cited2 Clcn2 Cldn3 Clec2d Cluh Copz2 Crip2
Csk Ctdnep1 Ctnnd1 Cux2 Cxcl10 Cxcl13 Cyp17a1 Cyp2c55 Cyp2g1 Cyp3a16 Cyp3a44 Cyp4a31 Cyp8b1 D3Ertd711e D630033O11Rik Daglb Dancr Dapk1 Dbnl Dcaf12l1 Dct Deaf1 Defb1 Degs1l Dgka
Dhrs11 Dhx8 Dmbt1 Dpp9 Drap1 Drg2 Dusp23 Ear12 Eci3 Ecm1 Eefsec Eeig1 Egln3 Elmod3 Epha2 Ephb4 Epn1 Eps8l2 Erdr1x Ethe1 Etnk2 F630007L15Rik Fam171a1 Fam89a Fastk
Fbxw5 Fbxw8 Fcgr4 Fetub Fhit Fiz1 Fkbp8 Flna Flot2 Flvcr2 Fmo3 Fmr1nb Fos Fpgs Fpr2 Frmd8 G0s2 G3bp1 Gapdh Get3 Gjb1 Gjb2 Glrx Gm3579 Gm8801
Gngt2 Gnpda1 Got1 Gpd1l Gpi1 Gpr137 Gps2 Gpx3 Gsta1 Gsta2 Gstm2 Gstm3 Gstt3 Gulo H2-Ab1 H2ac18 H2bc13 H3c14 H3c15 H3c2 H4c3 Hadha Hcls1 Hivep1 Hlx
Hmga1b Hmgb1l Hmox1 Hpn Hsbp1l1 Hspa1b Htra4 Hycc1 Id1 Ido2 Ifit1 Ifitm2 Igfals Igfbp2 Igfbp4 Igkv8-30 Il2rg Ipo13 Isyna1 Itga6 Josd2 Jun Khsrp Klk1b4 Kmt2b
Kti12 Lad1 Lcat Leng8 Lepr Lgals3bp Lgals4 Lgals9 Lhpp Lin37 LOC100503146 LOC553096 Lppos Lratd2 Lrrn4 Lsm2 Ltbr Ly6c1 Ly6d Ly6e Map7d1 Mapk3 Mapkapk2 Mapre3 Marco
Mbd6 Med12 Midn Mirlet7d Mlf2 Mlycd Mmd2 Morc4 Mpst Mpv17l2 Msrb1 Mt2 Mta2 Myl9 Nab2 Naglu Nags Ncln Ncmap Neat1 Neb Nectin2 Neurl4 Ngp Nnmt
Notum Nr1h2 Nr1h3 Nr4a1 Nuak2 Nucb1 Nufip2 Oasl2 Onecut1 Onecut2 Oplah Id3 Orm3 Pabpn1 Paqr9 Parva Pcdh1 Pcgf1 Pdk2 Pdk4 Pecam1 Pemt Pex5 Pfkl Pfn1
Pglyrp2 Pkm Pld3 Pld4 Pomt1 Ppfibp2 Ppp1r11 Ppp1r8 Ppp5c Prlr Prom1 Prss53 Psmb7 Ptgds Ptms Rab1b Rab30 Rasgrp2 Rbck1 Rbpms Reep6 Reg1 Rgl3 Rhbg Rnd2
Zfp36 Rnf167 Rnf19b Rnu7 Rpl31-ps1 Rps6kb2 Rrn3 Rtp3 Ruvbl2 S100a1 S100a10 S100a11 S100a6 S100a8 S100a9 S1pr5 Sardh Cd36 Scarb1 Sco2 Sdc1 Sec31a Selenow Sema4g Serpina3g Serpina3n
Serpina6 Serpinf1 Setd4 Sh3glb2 Shb Shmt2 Shroom1 Sigmar1 Slc16a6 Slc22a5 Slc24a3 Slc25a22 Slc25a23 Slc25a42 Slc29a1 Slc34a2 Slc41a2 Slc46a1 Slc4a2 Slc67a1 Slc6a12 Smap2 Smg7 Snta1 Sod3
Spi1 Spns2 Spsb4 Sqstm1 Srp54b Stap2 Stard10 STRA13 Sult2a2 Sult5a1 Sybu Tecr Tex12 Thoc5 Thpo Tie1 Tinagl1 Tle5 Tm6sf2 Tmcc2 Tmem150a Tmem94 Tmem98 Tmt1b Tns2
Tpgs1 Tpra1 Trim3 Trim30d Trim80 Tsc2 Tspan7 Tspyl4 Tst Txn2 Txndc12 Ube2c Ube2d1 Ube2u Ubqln4 Ubr4 Uck1 Ucp2 Ugt2b37 Upf1 Uroc1 Vps37b Vps72 Wbp1l Wbp2
Wdr53 Xlr4c Zbtb39 Zfp146 Znfx1 Znhit1 Zswim8 Zyx

Down-regulated or lower (191):
1810053B23Rik, 2210016H18Rik, 2310068C19Rik, 2810013P06Rik, 3110005L24Rik, 4631423B10Rik, 4633401B06Rik, 4932439E07Rik, 5330406M23Rik, 5830407P18Rik, 6030422H21Rik, 6030451C04Rik, 9430011C21Rik, 9430051O21Rik, Abcc2, Acsl3, Adgrg2, Adh4, Adsl, AI480624, Ap3b1, Aph1b, Apob, Arrdc3, Arsa,
Avpr1a, B230214O09Rik, B930012P20Rik, Bach1, BC024137, BC028528, Bivm, Bmp4, C730027H18Rik, C77097, C79946, C8a, C8b, C9, Ccdc70, Cep43, Chac1, Cnmd, Col27a1, Csad, Cxcl1, Cyb5r1, Cygb, Cyp26a1, Cyp26b1,
Cyp2b13, Cyp2c38, Cyp2c54, Cyp2d9, Cyp51, D030002E05Rik, D030041H20RIK, D10Ertd638e, D130043K22Rik, D18ERTD232E, D4Ertd298e, D7Wsu130e, Dbp, Dbt, Dcun1d4, Ddx6, Decr2, Depp1, Dnase2a, Dpy19l1, Dync1li1, E030016H06Rik, Enpp3, Esyt2, Etfbkmt,
Fabp5, Fam47e, Fnip2, Foxred1, G6pc1, Gas2l3, Rgs16, Gm20319, GM2818, GM3601, Gm7536, Gmppb, H2-Q7, H2ac23, Hao1, Harbi1, Herpud1, Hmgcr, Hsd3b5, Hspa13, Idi1, Igf1it, Igfbp1, Isoc1, Klf11,
Klf3, Lbr, Lncpint, Lpin1, Lpin2, Lrat, Lrit1, Lrrc42, Lss, Maoa, Map2k6, Mctp2, Meak7, Mier3, Mindy2, Miso1, Mpv17, Mrpl9, Mtif2, Mug1, Mug3-ps, Mydgf, Naaladl2, Naip2, Nampt,
Nfyb, Nox4, Nudt21, Ociad2, Pank3, Pdpk1, Per3, Pfdn2, Pfkfb1, Pgm3, Pmvk, Polr1b, Polr2b, Ppm1k, Ppp1r3b, Prorsd1, Pstpip2, Pus7, Rad1, Raet1a, Resf1, Rnf170, Rpn1, Rrm2, Rrp36,
Saa1, Saa3, Scd1, Sdc4, Sdf2l1, Sec24d, Serpina12, Serpina4-ps1, Serpina7, Serpine2, Shld2, Slc2a2, Slc35d2, Slco1a1, Smc1a, Snx10, Soat2, Acat2, Sp3, Spcs3, Sqle, Srebf1, St3gal4, St3gal5, Stbd1, Syde2,
Tasor, Me1, Tedc2, Tef, Tfb2m, Thrsp, Tor1b, Ubxn2a, Uso1, Washc4, Wfdc2, Xrcc5, Zcchc24, Zfand4, Zfp809

Study: GSE56520
